Silenced gene: NPIPB3
Species: Homo sapiens
Database: CM4AI KOLF21J CRISPRi Gene Perturbation Atlas, Harmonizome

Up-regulated genes (207):
ARHGDIB, WASHC5, LRRK2, SPACA7, DUSP29, SYP, NANOS3, MSANTD2, FZD5, IL37, MIA, VASN, SULT1B1, ADAMDEC1, TULP2, MIS12, TDRD9, DMRTC1B, NECTIN4, FNDC9, CDC7, ASAH2, SMKR1, GARIN6, AVPR1B,
CNDP1, GBP2, SMPD3, QTMAN, TIMM8B, MLC1, LRRIQ4, ACKR1, PADI1, TMEM106B, SELPLG, TBC1D26, MYH13, MAP3K2, EFCC1, MYL3, CRYAA, SCGB1A1, RTL5, RSPH4A, TNFSF10, DARS2, MFAP5, OCA2, LRRD1,
CDH17, CIMAP1D, GSDME, TRPV6, MSC, CCL19, GCOM1, DNAJB13, MBLAC1, FRG2C, IGFL2, SEMA6D, SPMIP7, RTBDN, P2RY8, SDHB, ARF1, COL17A1, CLDN9, NF1, ZNF575, PRSS55, AQP3, PTH1R, C3orf80,
LIX1, H2BK1, BCAS1, SLX1A, ORM2, IL2RB, PDE4DIP, LRRC31, CDH6, PHGR1, FABP4, RAD9B, ROBO4, FAM209B, ALDH16A1, PRSS54, KCNA5, ALG10B, ZIC4, DSG4, PRKAG3, AIRE, HSPB7, RSPO3, ARHGAP40,
PAX7, BCL2A1, MTERF4, SLC2A5, CLDN14, SPNS3, THSD8, PDE7B, AQP1, POTEF, COL15A1, LURAP1L, PLEKHM3, EDN1, ODAPH, LITAFD, LTBP2, CYP1A1, MS4A4A, HES7, SMIM22, NUDT17, C10orf105, ABI1, FAM153A,
IL40, FMR1NB, RGS21, CCL5, TUBA3D, SPATA31H1, NR4A3, PLA2G12B, RASGEF1A, RGS4, NPIPA9, CAPNS2, EPB41L3, FRK, KRT15, PCDHGB4, OPA1, SYT5, CYSLTR1, CTRC, FCER1G, CMTM5, RASSF5, LAMB4, PBOV1,
KLF4, C19orf12, SH2D7, KRTAP4-9, ANGPTL5, ROPN1B, TXLNB, DRD2, MT1A, DSG3, FLT4, DMTN, TMEM215, FAM81A, LILRA6, INHBC, TIFAB, TAF7L, KLHL33, RNASE9, CDSN, GJB1, ERICH4, FOXP3, WNT9B,
PGC, APOH, HSP90AA1, PPP4R3B, TDO2, FNDC1, HAVCR1, GARIN5B, AP1G1, EDAR, CWC25, ASCL3, RPE, CNTN6, UMOD, LHFPL7, NT5C1B, AGTPBP1, ANKRD53, ARHGAP15, TMEM176B, GPR149, MMP13, CLDN2, TRIM31,
ZNF721, CELF6, CHRM3, PDILT, ANXA10, ZNF385B, TXNDC8
